Set: Cilostazol_NCI-H2122
Species: Homo sapiens
Database: Harmonizome dataset Tahoe Therapeutics Tahoe 100M Perturbation Atlas
Description: Cilostazol perturbation in NCI-H2122 cell line (Tahoe Therapeutics)
Set type: drug perturbation
Association: gene-drug perturbation associations by differential expression of gene following drug perturbation
Measurement: gene expression by RNA-seq

Increased expression (100):
GAPDH, NDRG1, AKAP12, PRRC2C, RPS3, EIF1, UBR5, VEGFA, P4HA1, RPS19, BHLHE40, RPS6, VIM, HLA-B, FAM13A, RPL26, HOOK2, FLNB, RPLP1, B2M, MT2A, IGFBP5, GNAS, RPS27A, FNDC3A,
GOLGA4, RBFOX2, GARS1, RPL19, SEC31A, WSB1, TPT1, PLOD2, HELZ, S100A10, TMSB10, KDM6A, HNRNPH1, IGF2, FTL, FAM162A, FAT1, RPL12, EEF2, RPL7A, RPL11, IFIH1, ELL2, BACE2, RAB1A,
ZNF292, FNDC3B, PDE4D, SERPINE1, OGA, PTPN12, PGK1, POFUT4, DSCAM, LDHA, RPS8, ENO1, STC1, KMT2C, PDIA3, CCNI, PDE10A, PTK2, PSD3, ANKRD11, ANKIB1, MMP1, AFDN, KDM3A, SMAD3,
RBM25, PPP6R3, CTNNA1, RPL35A, MXD1, GNPDA1, AGAP1, AKAP9, ERRFI1, ASH1L, PUM2, DYRK1A, HSP90AB1, MAP4K4, ZFAND3, ERC2, SETD5, NPTN, CD55, CALM1, NKD1, WNK1, KTN1, CALD1, PTMA

Decreased expression (100):
SLTM, EGFR, TXNRD1, SGIP1, DPYD, MMAB, ZBTB20, WASF2, PARD3, CD44, JMJD1C, SEMA3C, PABPC1, SPAG9, KRT17, ANXA2, LAMB3, COL6A3, GSK3B, HSP90B1, SAMD4A, MYO1E, CUX1, TTC3, VCL,
GPC6, SMYD3, KYNU, MED13L, TMEM165, CHD1, VMP1, TRIO, FAF1, RNF145, POTEF, HNRNPA2B1, MED13, GPRC5A, ETS1, NIPBL, ANXA1, KANSL1, RICTOR, EXT1, LRP12, ERO1A, INHBA, LSAMP, NEDD4L,
ITGB1, OSMR, SRGAP1, DST, ERBIN, USP34, HSPD1, SBF2, HERC4, ADGRB3, TJP1, SERPINE2, MAP2K1, PHLDB2, CSNK1A1, BRWD1, EGR1, CMIP, SQSTM1, PDE8A, LMO7, TANC2, NALF1, CEMIP, IGF2BP2,
SCAF11, PRELID2, SRRM2, FMNL2, RUNX1, AFF1, TRA2A, SCD, UPP1, ASCC3, RANBP2, ANKRD17, EPS8, KDM4C, HSPA5, PITPNC1, ARHGAP26, CLTC, MAP3K2, HNRNPU, KMT2E, ACSL3, BNIP3L, ROBO1, UBE2D3
